# HAUS3

Organism: Homo sapiens
Source: CM4AI KOLF21J CRISPRi Gene Perturbation Atlas, Harmonizome

Up-regulated genes (262):
ABLIM3 ABTB1 ACAD11 ACTA2 ADGRF3 AGPAT2 AIFM3 AJM1 ALKAL1 ALKBH6 AMIGO3 ANGPTL4 ANKRD37 APBA3 APOB APOBEC3G ARHGEF25 ARHGEF35 ARHGEF39 ARNT2 ASIP BARX1 BCAT2 BRME1 BTBD2
C1QTNF12 C2orf15 C2orf81 C4orf33 C5orf63 C9orf153 CA3 CCDC158 CCDC163 CCDC191 CCDC194 CCK CD300A CD8B CDKL4 CDKN2C CFAP141 CFAP47 CFAP57 CHST2 CLEC4A CNTN2 COL28A1 CPLX1 CPO
CRACDL CRHR2 CTSF CYP4V2 DDX60 DENND6B DNAJC5B DPEP1 DROSHA DUOXA1 DUSP13B DUSP18 EGFL8 ELOC ENO3 ENPP4 EPSTI1 ERFE FA2H FAM161B FAM171A1 FAM47E FBRS FGD3 FGF8
FLNC FMO5 FOXP2 FRMD5 FRS3 FSCN3 FXYD3 GADD45B GAL3ST2 GDF3 GGTA1 GNL3L GNRH1 GPR183 GTF2A1 GTF2A1L H3C14 H4C4 HCN2 HESX1 HS1BP3 HS3ST1 HSD17B13 HSD3B7 HTRA3
IDH3B IFI35 IGF1 INPP1 INSL3 ITGB1BP2 ITGB7 ITSN1 JSRP1 KANK4 KCNF1 KCNJ11 KCNJ13 KCNK13 KCP KIF12 KLF4 KLF5 KLHL11 KLLN KLRD1 LCA5L LEF1 LGALS7B LHX6
LMOD3 LRRC39 LRRC3B LSM7 LTB LZTR1 LZTS1 MAP7D2 MAPKBP1 MC5R MICOS10-NBL1 MLLT1 MVK MYBPHL MYH10 MYO16 NDST2 NMBR NMUR2 NOL4 NOX3 NOXA1 NPR2 NRBP2 NTRK1
NUDT17 OAS3 ODAD4 OIT3 OR5P3 OR9G4 OTC PCDH10 PCDHAC2 PCDHB4 PDZD9 PELP1 PEX12 PGM5 PHB2 PIERCE2 PIH1D2 PLAAT5 PLAC8L1 PLEKHF1 PLGLB1 PLPP6 POGLUT2 PPP1R14D PPP1R3C
PPP1R3E PRAP1 PRDM6 PRDM8 PRRG2 PTCH2 PTPN13 PTPN22 PTX3 RAB11FIP4 RAB40B RAC2 REPS2 RFPL2 RNF17 RNF212B ROPN1 RSPH10B2 RUVBL2 RXRB S1PR1 SCNN1G SCRG1 SCUBE2 SCYL2
SEMA4F SERHL2 SF1 SIMC1 SIPA1L2 SLC1A2 SLC24A2 SLC25A35 SLC5A2 SLC6A12 SLC7A9 SMIM45 SMTN SMTNL2 SNAP25 SNAP91 SPATA18 SPHKAP SPIRE2 SPMAP2L SPMIP8 SPN SQOR STAB2 STAT5A
STEAP1 STIL STON2 SV2B SV2C SYCE3 SYNPR TAC3 TAS2R46 TBKBP1 TBXA2R TCEAL7 TCP1 TDRD9 TEKTIP1 TFCP2L1 THEM6 TM2D1 TM6SF2 TMEM151A TMEM191C TNFRSF13C TREX2 TRIM32 TSGA10IP
ULBP3 VWA3B VWC2 ZNF215 ZNF254 ZNF382 ZNF467 ZNF792 ZNF823 ZNF829 ZPLD1 ZSWIM2
